ZNF735
Homo sapiens, CM4AI KOLF21J CRISPRi Gene Perturbation Atlas, Harmonizome

Up-regulated genes (247):
SPAM1, SLC6A13, UBE2L3, WFDC6, ZNF831, ANGPTL6, VWC2L, FAM120A, UBOX5, PIGO, MRAP, CPLX3, TREX2, C11orf86, MYPN, RAB40AL, CLDN19, FGB, PRR20G, CFAP119, HYI, ASB5, PRKAR1B, EOMES, CST9,
SIGLEC11, CARD18, C1orf162, DLX4, ITIH2, PPP1R13B, PNLDC1, OR56A4, CFH, UNC93A, CHRNB3, OR1L6, CIMIP3, FBXO40, TANC2, ETV2, EXOC3L4, MYC, CHAD, C20orf204, PLAUR, SH3GLB2, FBLN7, CDRT4, TMPRSS11A,
TEX2, BEST4, NKX3-1, ADRA1B, ZNRF2, P2RY2, IL5RA, MAGEB1, CMTM2, CTXND2, PIERCE1, RASL10A, PKD2L1, NMBR, BTC, CLMN, SMLR1, CFAP45, DUOX2, TOMT, SMDT1, LYZL6, AHCTF1, ALDH8A1, ARMCX2,
CCDC6, GSTT2B, SLC10A4, LTBP1, EMX2, APOC2, ZACN, VWA5A, NCKAP1L, KRT81, TMEM40, TESPA1, WNT16, COQ4, C6orf58, SCG3, NPPC, SYNE3, SLC9A3, ADIPOQ, STING1, TBXA2R, ATP13A5, RIIAD1, LRRC3C,
SLITRK1, SERPINB3, PTGS2, SOWAHB, MIDEAS, CATSPERH, FAM181B, SRSF6, TAS2R40, OXA1L, CFAP263, GRAP2, SPINT3, PEAR1, NLRP7, DMRT1, C22orf42, B4GALNT2, ITGAX, KCNN4, HNF4A, HLA-DRB5, ST6GALNAC2, ARHGAP40, CABP4,
DNAJB13, MUC13, RNASE2, MB, YIPF7, WFDC11, DUSP9, EXPH5, PDCD1, AKR1C2, ROPN1L, PHOX2A, NDUFA11, ZC3H11D, TM4SF4, C1orf105, ADGRF5, BCCIP, FRMPD1, MTHFS, ITGAE, LPAR5, COQ2, FNDC1, ADAD2,
MUC6, RTP3, HK3, GATA3, NCKAP5L, HES7, TEX53, SPATS1, TMEM150C, ITGA1, GDNF, NRGN, SNAI2, DYNLT2B, AQP7B, STARD7, GATA2, MRC1, MMP15, RPA4, KLRC1, TRHDE, SMPX, UBA7, CD69,
DUXA, SUFU, SLCO1C1, PENK, HMGB4, OR51M1, HSD17B13, RALB, MYOZ2, H2BC1, KLRK1, PCDHA13, SLC6A1, LRRC9, PMP2, PTMA, CLCF1, CSNK2A2IP, AVP, SMIM23, PPP1R3A, FOXA2, IL19, TMEM190, NFAM1,
CTSF, AZIN1, PSMA4, XKR3, ARID4A, DEFB131B, MKKS, HLA-DMB, COMMD4, EFHB, IL10RA, BEND4, CIMIP6, REN, PLVAP, CPA3, IL7R, OXLD1, RRP1, SOWAHD, ERCC6L, CIROP, RPS6KC1, USP10, NRROS,
HHLA2, TXNDC16, CCL25, PEX5, SLFN12L, VSX1, BORCS8, CD244, CDKN1C, NAA10, KCTD5, MYO1A, ERICH3, UBE2D3, SDC4, TNNI1, TIPE2, CELF1, PTCRA, OPRL1, ROPN1, IGFN1
